Gene list: CPC006 MCF7 6H-zm 336372-102.71
Species: Homo sapiens
Database: Enrichr library LINCS L1000 Chem Pert
Set type: genes differentially expressed after treatment with a drug or compound
Resource: https://clue.io/

Up-regulated or higher (39):
ACKR4, ADH5, AGK, ARFGEF1, ARID5B, ASRGL1, ATAD2, ATP2C1, BHLHE40, BMP8A, CA14, CACNG5, CEACAM5, CELSR3, CPS1, DPM2, ECD, EDA, EI24, FDPS, FGA, FUS, FXR1, H2BC4, HS2ST1,
IGFBP1, IGFBP2, KIAA0753, NALF2, ODR4, P4HA2, PGRMC1, RAD50, RTN3, SMNDC1, SYNE2, TAF1A, VAPB, ZNF274

Down-regulated or lower (36):
- SNHG20 (small nucleolar RNA host gene 20)
- PHKA1 (phosphorylase kinase regulatory subunit alpha 1)
- ZNF586 (zinc finger protein 586)
- NPAS1 (neuronal PAS domain protein 1)
- CDC16 (cell division cycle 16)
- FTSJ1 (FtsJ RNA 2'-O-methyltransferase 1)
- TAPBPL (TAP binding protein like)
- TBX10 (T-box transcription factor 10)
- ASGR1 (asialoglycoprotein receptor 1)
- ISL1 (ISL LIM homeobox 1)
- EML3 (EMAP like 3)
- KXD1 (KxDL motif containing 1)
- SLC19A4P (solute carrier family 19 member 4, pseudogene)
- ACAD8 (acyl-CoA dehydrogenase family member 8)
- MELK (maternal embryonic leucine zipper kinase)
- HFE (homeostatic iron regulator)
- LINC00339 (long independently transcribed non-coding RNA 339)
- ACAA1 (acetyl-CoA acyltransferase 1)
- IVD (isovaleryl-CoA dehydrogenase)
- HSPH1 (heat shock protein family H (Hsp110) member 1)
- IGHM (immunoglobulin heavy constant mu)
- TERF2IP (TERF2 interacting protein)
- NOTCH1 (notch receptor 1)
- C3 (complement C3)
- LMX1B (LIM homeobox transcription factor 1 beta)
- KLHL21 (kelch like family member 21)
- CLEC1B (C-type lectin domain family 1 member B)
- KLHL9 (kelch like family member 9)
- ADAM17 (ADAM metallopeptidase domain 17)
- TUBB6 (tubulin beta 6 class V)
- CENPC (centromere protein C)
- ITPR1 (inositol 1,4,5-trisphosphate receptor type 1)
- BSPRY (B-box and SPRY domain containing)
- ALDOA (aldolase, fructose-bisphosphate A)
- TM9SF1 (transmembrane 9 superfamily member 1)
- RFC2 (replication factor C subunit 2)
